# KIF18B

Organism: Homo sapiens
Source: CM4AI KOLF21J CRISPRi Gene Perturbation Atlas, Harmonizome

Up-regulated genes (273):
CITED1, PSD2, CCNJL, SLC35G5, ARHGEF9, TBC1D10C, ADAT3, IL40, TCEAL5, C21orf58, GOLGA8N, SLC39A14, BDKRB2, PCDHB14, ISLR, UTS2B, PFDN1, DYRK1A, COX7A1, LNX1, APOC4, CCR8, GNLY, ANKRD62, NANOS3,
TEKT2, SYT7, SH2D7, LRRC38, KCNG1, ASB9, ACOT1, PTPN1, TNFRSF14, ALG2, TTC16, ZNF445, CAPS, PALMD, ZNF566, CCN5, ENTPD6, S100Z, ZBTB7A, LRP2, RNF167, TTLL8, LRRC71, RPEL1, ESR1,
CMTM1, FRMD6, CREB1, CLDN22, KY, UTP11, ADRB2, L3MBTL2, PTPRA, COL7A1, UGT1A8, LGR5, ZNF98, MRLN, SLC25A24, ADAMTSL2, NXNL1, GJA3, FAM163A, OR11G2, LRRC24, TDRD10, ACSL5, FADS6, CPHXL2,
PCDHGB5, SVBP, C5orf46, RELN, ITPRIPL2, B3GALT2, GPRC5A, F9, CNRIP1, ADGRG7, USP46, TLR7, EFCAB3, MAGEC3, FZD9, OR52N4, HORMAD1, FOS, ZNF234, TAS2R5, KLK4, R3HCC1L, CPB1, SLC22A11, CCDC61,
SNX32, SPTSSB, PCDHB12, RAG1, TMEM139, VSX2, ABCA8, PTPN7, AJM1, SYCP2, LCN12, SLFN12, RERE, SERTM2, MED7, NOTCH2NLR, OTOF, VKORC1L1, CASR, MS4A4A, SLC5A2, CXorf65, GCNT2, MGAT4D, RNF227,
C1orf141, TBX15, XRN1, FASTKD2, CLDN34, CPHXL, PHGR1, CASP8AP2, MAP3K19, SUDS3, FAM222A, THSD1, SIM1, SGCA, LYVE1, TAOK2, PSKH2, LURAP1, MNX1, TBXT, SGCG, TIMD4, RHCG, MEIG1, GREB1L,
TPCN2, GRXCR2, PITX3, LYZL6, CDHR4, PXN, ALDOB, NPIPA9, PADI4, ASCL1, BMP3, EHMT1, CLDN9, GALNT5, SLC32A1, ACRBP, SYK, PNLDC1, POSTN, WNT16, DNASE1L3, POU5F2, C19orf67, IL4I1, SPATA46,
MFN2, LAMP5, PROS1, TBC1D22A, CD80, FGD2, SYT15, ZNF512, GSTM5, METTL25B, CALM2, RAE1, ANXA10, C9orf43, CARD18, TXLNB, MASP2, GREM2, KHDC3L, ESPNL, TCEAL4, ETNPPL, SYTL5, FAM177B, SLC2A2,
OR2T8, MS4A6E, SPAG8, KCNK3, GPR75, TMPRSS4, NPR3, OR56A3, SLX1A, PIWIL2, DEFB134, CTTNBP2NL, ZCCHC12, PEAK3, CD274, MPIG6B, P3H1, DHRS9, CABLES2, DMP1, MUC19, H4C12, LY6G6C, BAD, DHH,
S1PR1, DCDC2B, SNTN, C18orf63, HIGD2B, GARIN1A, PEBP4, LRRC26, TNN, APOF, C11orf91, MON2, MC5R, OR52N5, SLC6A18, TSGA13, FNDC8, UPK3BL2, MS4A5, AKNAD1, PRR36, FAM151A, TUBA8, FBXO39, NT5C1A,
P2RY13, SVOP, LDHAL6B, CASQ1, KCNH4, CXCL16, ANKS1B, UBXN7, APBB1, TTC24, ZNF827, TUBA4B, NWD1, DRC1, CRTAC1, NARS2, KLK15, PPBP, FPR3, C2CD2, SLC25A39, USP50, SH2D6
